Sitagliptin
Homo sapiens, Enrichr library Proteomics Drug Atlas 2023

Set type: proteins whose abundance changes after treatment with a compound
Resource: https://www.nature.com/articles/s41587-022-01539-0

Up-regulated or higher (142):
PTRHD1 SATB2 MRPL53 COL1A1 KCTD1 AJUBA NKAP PSRC1 RBMS2 ZKSCAN4 ARHGAP44 DPY30 ATG13 MARCKS SEMA6B ALPK3 MEMO1 SDCCAG8 KHK CAPZB ZFP36L1 CPN1 ATOX1 KLHL5 SEMA3B
IGF1R MSRA MYC CDC14A RPL26 CHAC1 TRAF3 TMPPE KMT2B TP73 BAZ2B PALB2 ATG101 ZNF587B TM7SF3 ALDH3B1 TRIB3 ZXDC LTBP1 POLR3K COMMD4 HSBP1 NPM3 ASB8 RASSF5
ZNF267 RCAN1 NF1 PSTPIP2 CENPH TIPE1 NUDT7 AMFR TTYH2 NCKAP1L SET FMNL1 BFAR FBXO31 ZBTB4 UNC13D BOK PEX2 TEX15 DEGS1 ZFYVE19 MCOLN2 ZNF714 RCHY1 ALKBH1
TTC14 MANEAL HIPK1 KMT2C EIF5A2 SGTB PMFBP1 TTLL4 SYDE1 ZMYM6 ADCY10 KDM4D ACTBL2 COMMD9 RBM45 B3GALNT2 SP4 DCHS2 GRK3 RLIM RIC8B TMC7 EIF4EBP2 COL17A1 TMC4
DCLRE1B KDM5B FAM161A TNS3 SLC3A2 CHST3 LAMB2 NCOA6 RADX KIF1B AUNIP CREG1 PRKCB HPCAL4 LAMA1 ZBTB8A TNFRSF10A NEK1 MIER2 USPL1 TAB2 TMEM11 TC2N SEMA4C UBIAD1
TPM2 USP43 TBC1D25 CYP24A1 RUBCN DOP1A MYNN SINHCAF TCP11L1 IP6K2 BRWD3 KLHL18 SETD9 GRHL1 DENND3 PLPP2 HYLS1

Down-regulated or lower (144):
ADAM22, ADCK5, ADGRV1, ANO8, ARHGAP22, ARID5B, ASB7, ATRN, AZGP1, B3GNT3, BAG4, BBS9, BCAS2, BCLAF3, BCORL1, C1QTNF3, CADPS, CCDC15, CDC25A, CERS6, CFAP58, CLTB, CMTM4, CRTC1, CSTF2T,
CXXC5, DBNL, DCTN2, DMTF1, DNAH9, DOCK11, DSCAM, DUSP5, DZIP3, EMC3, ENKD1, ETNK2, EWSR1, EXPH5, FABP6, FAM171A2, FAM221A, FAS, FBXO7, FCHSD2, GALNT4, GLDC, HECA, HERPUD1, HGH1,
IDUA, IFT52, IQCE, IRF2, IRGQ, IRS2, KDELR3, KDM4B, KIAA0513, KIAA1191, LAMC2, LIMCH1, LSM1, MAST3, MEGF8, MRAS, MRPL52, MSANTD4, MSRB2, NAAA, NDFIP2, NDRG1, NEK4, NENF, NHSL1,
NMNAT1, NPNT, OBSL1, OSBPL7, PEMT, PES1, PIP, PLCD1, PLEC, PLEKHA6, PLEKHG1, PMF1, PML, POLE4, POMT2, PPP1R13B, PSEN2, RBMS1, RBX1, RCAN3, RIOX1, RPE, RWDD3, S100A14, SBSN,
SHFL, SLC16A7, SLC27A3, SLC39A7, SLC9A1, SNAP91, SNCA, SPAG17, SPATA2, SRPX, ST7, STX17, SYK, TAPBP, TATDN2, TGFBR3, TIMP2, TM7SF2, TMCO6, TMEM168, TMEM200A, TMEM68, TMEM98, TMSB10, TNFRSF12A,
TNK2, TPM4, TPPP, TRAM2, TRIM14, TROAP, UROC1, VWA1, XIRP2, ZBTB44, ZDBF2, ZDHHC23, ZKSCAN2, ZNF142, ZNF511, ZNF525, ZNF639, ZNF76, ZNF823
